Organism: Homo sapiens
Source: Harmonizome dataset Tahoe Therapeutics Tahoe 100M Perturbation Atlas
Set type: drug perturbation
Association: gene-drug perturbation associations by differential expression of gene following drug perturbation
Measurement: gene expression by RNA-seq

Increased expression (100):
COL11A1, UACA, PCLO, CTNNA2, PARD3B, ERBB4, PEG10, EEF1A1, CADM2, SAMD4A, CTNNA3, EEF2, MEIS2, NTM, GSE1, CDH10, PRRC2C, VPS13B, RBMS3, HCN1, ARB2A, MACF1, PRELID2, CDH6, VEGFA,
NFIA, HSP90AB1, IGF2BP3, PCDH7, METAP2, SF3B1, USP9X, CDH4, APLP2, SMYD3, SIPA1L3, ZC3H12B, GALNTL6, RIMKLB, DOCK5, ANXA1, PDIA6, ADGRV1, PRKD1, ENO1, UTRN, CALR, ZFP36L1, KCTD16, GARS1,
WWOX, ITGB1, SET, GREB1L, MYH9, IRF2BP2, ARID1A, TENM2, UBAP2L, SEC63, HMCN1, UBR4, LRRC4C, COL3A1, WNK1, SPIDR, PHIP, NONO, NGFR, GPC3, AKAP9, RIMS2, RPL23, TMED9, NID1,
SUPT16H, HIBCH, EIF4B, METTL15, RPS4X, CMSS1, EIF4G3, BMPR2, TOX, NRDC, SHROOM3, RPL3, NALF1, BRD2, TRIM2, ANKRD12, LYST, CEP290, PHF21A, EPRS1, SRRM2, NUCKS1, MDK, NIPBL, NFIB

Decreased expression (100):
HSPA5, PTMA, TSC22D2, VIM, SPAG9, PABPC1, RPS16, TMSB10, BACH2, MKLN1, AHNAK, MRPS30, USP3, ZC3HAV1, RPL37, ANKRD33B, KMT2E, RPS27A, RLF, RHEB, RPLP1, ANXA2, COL5A2, ZNF292, STRN3,
FBXO11, IMMP2L, GNB1, LOC102724023, NFKBIA, GNAS, FOXP2, ATP5F1B, RPL35A, PPP1R12A, RPS24, ARID4B, RBM39, PTP4A2, ENAH, WDR43, TPT1, EMP1, RAB1A, MARCHF6, TRA2A, NAP1L1, ASH1L, MTF2, S100A10,
PDE4D, ZNF207, NFAT5, RPS25, TOP2A, BIRC6, KDM5B, G2E3, CAVIN1, BAZ1A, DSTN, CXADR, FTL, DCAF7, MAP1LC3B, HNRNPA2B1, VAPA, RTN3, NOP58, RBM25, HMGB1, PAWR, LHFPL6, HDAC2, TBC1D12,
KPNB1, PDIA3, ZSWIM6, UBE2G1, POLR2A, PDGFC, DYRK1A, CENPE, DNAJC1, EPB41L5, LYPLA1, PTK2, CD2AP, RPS8, RPL10A, VMP1, HP1BP3, FOXC1, HNRNPK, ABL2, RPS13, VDAC1, FUBP1, YAP1, EIF3H

Set: Adenosine_NCI-H661
Adenosine perturbation in NCI-H661 cell line (Tahoe Therapeutics)
